A549 CYC116 1ΜM 24H
Homo sapiens, Enrichr library Sciplex Drug Perturbation Signatures 2025

Set type: genes differentially expressed after treatment with a drug or compound
Resource: https://jaspar.elixir.no/

Up-regulated or higher (500):
ABCC2, ABCC4, ABCG2, ABI1, ABI2, ABL2, ABTB3, ACACA, ACTN4, ACYP2, ADGRG6, ADGRV1, ADISSP, AFG1L, AGO3, AKR1C1, AKR1C2, AKR1C3, ALDH1A1, ALDH3A1, ALKBH1, ALS2, AMBRA1, ANKLE2, ANKRD11,
ANKRD13A, ANKRD6, ANP32A, ANP32B, ANXA1, ANXA2, ANXA4, AP3B1, AP4E1, AREG, AREL1, ARHGAP15, ARHGAP18, ARHGAP32, ARHGAP9, ARHGEF12, ARHGEF4, ARID2, ASCC3, ASH2L, ASPH, ATG16L1, ATG7, ATP1B1, ATRX,
ATXN2L, ATXN7L1, AVL9, B3GALNT2, BABAM2, BAX, BAZ2B, BBX, BCAP29, BCAR3, BCAS1, BCL2L1, BDNF, BMERB1, BMPR2, BOD1L1, BRWD1, C2CD3, CALU, CAMK2D, CAPN2, CARHSP1, CCDC6, CCDC88A, CCND3,
CCNG1, CCT3, CD63, CDC42BPA, CDC50A, CDC73, CDHR3, CDK6, CDKL1, CELSR1, CEMIP, CEMIP2, CEP126, CEP20, CEP250, CEP85L, CFH, CHD8, CHST11, CKAP4, CLASP1, CLEC16A, CLINT1, CLIP1, CLIP2,
CLMN, CLTCL1, CMIP, CNNM1, CNOT6, CNTNAP3, COG5, COG8, COL27A1, COL4A2, COL5A2, COPB1, CPA6, CPEB4, CPPED1, CSTF3, CUL3, CYB5A, CYP1B1, CYREN, CYTH3, DCAF5, DCBLD1, DCDC2, DDB2,
DDX52, DENND1A, DGCR2, DHRS3, DHX29, DHX40, DIAPH2, DMD, DNAJC5, DOCK1, DPP9, DSCAM, DSPP, DSTYK, DTD1, EBF1, EBPL, EEPD1, EFNA5, EFTUD2, EGFR, EIF4E2, EIF4G3, EMC10, ENAH,
EPB41, EPB41L4A, EPHA2, EPS15, ERC2, ESCO1, ETFB, EXOC6B, EXTL3, EYA4, FAM120A, FAM13A, FAM222B, FASTKD1, FAT1, FBN2, FBXW11, FDFT1, FEZ2, FIGN, FMNL3, FRK, FXYD5, GABRB3, GALM,
GALNT10, GALNT15, GCLC, GCLM, GCNT2, GDA, GFM1, GIGYF2, GLB1, GOLGB1, GOLPH3L, GON4L, GPBP1L1, GPC6, GRB14, GRIN2B, GSK3B, GSN, GTF2H1, GTF3C2, GULP1, GXYLT1, HACD3, HADHA, HARS1,
HM13, HMGCS1, HNRNPA3, HPCAL1, HPGD, HSPBP1, IFT56, IGF2BP3, IGFBP6, IGSF11, ILRUN, INPP4A, INSR, IPO9, IRF3, ITGA2, ITPRID2, ITSN2, KANSL1, KCNQ5, KCTD13, KDELR1, KDM2B, KDM3A, KIAA1549,
KIF3C, KIRREL3, KLF7, KLHL27, KLHL5, KRT18, KRT19, KRT7, KRT8, KTN1, LAMC1, LATS2, LDHA, LDHB, LGALS12, LHFPL2, LIN9, LITAF, LMCD1, LMF2, LPIN1, LRCH1, LTBP1, MACF1, MAGED1,
MAML2, MAML3, MAP3K8, MAP4K4, MAPK1, MARK3, MBNL1, MBTPS2, MCM8, MCU, MDM2, MED13, MEF2A, MEGF8, MGRN1, MGST1, MINDY3, MINK1, MITF, MKLN1, MLEC, MON2, MORC4, MOSMO, MPG,
MPRIP, MSN, MTDH, MUC13, MYEOV, MYO1B, MYOF, NALF1, NANS, NAV3, NBR1, NCBP3, NCKAP1, NCOA3, NCOA6, NDUFAF6, NEBL, NEMF, NFAT5, NFIA, NFX1, NIBAN2, NME7, NRCAM, NRG1,
NRG2, NRIP1, NRP1, NRP2, NSD1, NSMCE4A, NT5C3A, NTRK3, OSBPL3, PARD3, PBRM1, PBX1, PCDHB11, PCDHB16, PCLO, PDE4B, PDE4D, PDE6D, PDSS2, PFAS, PGAP1, PHACTR4, PIBF1, PIK3R4, PIP5K1A,
PKM, PLCE1, PLPP2, POLE, POLR3C, PPFIBP1, PPP2R2A, PPP2R2D, PPP2R5E, PPP3CA, PRAG1, PRICKLE2, PRKCA, PRKCI, PRKX, PRMT7, PRR12, PRSS3, PRXL2A, PSIP1, PSME4, PSMF1, PTGES2, PTPRG, PTPRJ,
PTPRM, QTMAN, R3HDM2, RAB10, RARS2, RASEF, RBM20, RBM47, RCOR3, REV3L, RFWD3, RFX7, RIPK2, RIPK4, RLF, RNF103-CHMP3, RPL13A, RPL19, RPL26, RPL35, RPL37, RPL6, RPS17, RPS6, RSPO3,
RTN4, RYK, S100A10, S100A6, SACK1H, SCAF1, SCAF4, SCAF8, SCD, SCN8A, SDF2, SEC22A, SEC23IP, SEMA4G, SERPINE1, SERPINE2, SERTAD2, SET, SFT2D2, SFXN5, SGCD, SH3PXD2A, SIL1, SIPA1L3, SKAP2,
SLC20A2, SLC25A12, SLC25A2, SLC31A1, SLC35B4, SLC35E3, SLC35F3, SLC38A1, SLC7A11, SLC7A5, SLCO2B1, SLIT3, SMAD5, SMAGP, SMIM29, SMYD3, SNTB2, SNX29, SOCS5, SOCS6, SPAG1, SPAST, SPATA17, SPATS2L, SPIRE1,
SPPL2B, SPRED2, SRC, SRGAP2B, ST7L, STRBP, STT3B, SUPT4H1, SUZ12, SYNRG, SYT1, TAF3, TANC1, TBC1D5, TEAD1, TFB1M, TFDP2, TFPI2, TGIF1, THADA, TIGAR, TLN1, TM9SF3, TMEM161A, TMTC2,
TNFRSF10D, TNFRSF1A, TNFSF15, TNKS2, TNS3, TNS4, TPR, TRAM1, TRIM14, TRIO, TRNT1, TSPAN9, TTC1, TULP4, UBA1, UBAP2, UBE2H, UBE2L3, UBL4A, UBR2, UGDH, UQCC1, UQCRC1, USP15, USP25,
USP49, UTRN, VPS13B, VPS35L, VWA8, WARS1, WWC1, WWOX, WWTR1, XPO5, XPR1, XRCC4, YTHDF3, ZBTB20, ZBTB35, ZBTB38, ZDHHC20, ZFYVE1, ZMYND8, ZNF280D, ZNF609, ZNF780B, ZNF827, ZRANB3, ZSCAN5A

Down-regulated or lower (500):
ABCC3, ABCF2, ACBD3, ACVR1, ADD3, AFF4, AFTPH, AGAP1, AGPAT5, AGR2, AHNAK, AK1, AKAP13, AKT3, ANKIB1, ANKRD17, ANXA13, APP, ARHGAP11B, ARHGAP5, ARHGEF28, ARID1B, ARIH1, ARL15, ASPM,
ASXL1, ATAD2, ATAD5, ATE1, ATG10, ATP1B3, ATP2A2, ATP2B1, ATXN1, ATXN2, AVPI1, AXL, BASP1, BAZ1B, BCAS3, BICC1, BIRC6, BLTP2, BMPR1B, BNIP2, BPTF, BRCA1, BSG, BTBD1, C2CD5,
C5, CACNA1D, CACNA2D1, CADM1, CALR, CAMKMT, CAMSAP2, CAPNS1, CARMIL1, CASK, CCDC47, CCDC91, CCNI, CD81, CDK19, CDK5RAP1, CDS2, CENPB, CENPP, CEP350, CFDP1, CHD7, CHORDC1, CNTNAP3B, CP,
CPSF6, CPSF7, CPT1A, CRIM1, CRK, CRTC3, CSDE1, CSGALNACT1, CSNK2A2, CTDSPL2, CTSB, CTSD, CTTN, CUL5, CUX1, CYFIP1, CYP24A1, CYSTM1, DAPK1, DCAF7, DDX46, DDX50, DENND4A, DENND5B, DHX15,
DHX9, DIAPH1, DIDO1, DIS3L, DKK1, DNAH14, DNAJB14, DNAJC11, DNMT1, DOCK5, DPY19L3, DSG2, DST, DUSP16, EARS2, ECPAS, EHBP1, EIF2S2, EIF3D, ELMO1, ELOVL5, EML4, EMSY, ENO1, EP300,
ERBIN, ETNK1, ETV6, EXT2, EZR, FAF2, FAM177A1, FANCC, FANCI, FARP2, FBXO11, FBXO17, FBXW7, FGA, FGB, FN1, FNDC3A, FOSL1, FOXK2, FOXN3, FSD1L, FTH1, FTL, FUS, G3BP1,
GAPDH, GART, GATAD2A, GBE1, GEN1, GGNBP2, GLDC, GLIS3, GMPS, GOLGA2, GOLGA3, GOLGA4, GOT2, GPATCH8, GPCPD1, GPHN, GPRIN3, GRAMD1A, GRAMD1B, GRB2, GSR, GSTP1, H1-10, H4C3, HACD2,
HDLBP, HELLS, HGSNAT, HIBADH, HIP1, HNRNPR, HNRNPU, HNRNPUL1, HOMER2, HP1BP3, HS2ST1, HSP90AA1, HSP90B1, HSPA4, HSPA9, HSPD1, ID1, IER3, IER5L, IFT43, IGFBP3, IL13RA1, ILF3, IMMP2L, IMMT,
INPP4B, INTS10, IREB2, IRS2, ITGA3, JMJD1C, KATNIP, KIF13A, KIF13B, KIF18B, KIF4A, KIF5B, KLHL23, KMT2A, KRT81, KSR1, KYNU, LGALS3BP, LGR4, LINGO2, LMAN2, LNPEP, LOC112694756, LPGAT1, LPP,
LRBA, LRIG1, LRRFIP1, LYPLA1, MAP2K2, MAP3K14, MAP3K2, MAP3K20, MCM4, MED13L, MGA, MLLT3, MORF4L1, MSI2, MTUS1, MUC5B, MYLK, MYO10, MYO18A, NBAS, NCAPD2, NCOA2, NCOR1, NDUFAF2, NEO1,
NF1, NFE2L2, NHP2, NIN, NIPBL, NKTR, NLK, NPM1, NRDC, NRF1, NSD2, NT5C2, NTN4, NUMB, NUP160, NUP98, OCIAD1, OLA1, OPHN1, OSBPL6, P4HB, PACS1, PAN3, PAPSS2, PCSK6,
PCYOX1, PDE10A, PDE3A, PDE7B, PDE8A, PDLIM5, PDPR, PDS5A, PEBP1, PGK1, PHACTR2, PHIP, PHLDB2, PI4KB, PICALM, PIKFYVE, PIP4K2A, PKP4, PLA2G4A, PLAUR, PLD5, PLEC, PLEKHH2, PLIN4, PLOD1,
PLP2, POC1B, POGZ, POLA1, POLK, POLR1A, PON2, PPP3CC, PPP4R3A, PPP6R3, PRC1, PRELID2, PRIM2, PRKAA1, PRKDC, PSD3, PSMA3, PSME3IP1, PTBP3, PTGES3, PTGR1, PTK2, PTMS, PTP4A1, PTPN12,
PUM1, PUM2, PUM3, PYGB, R3HDM1, RAB11FIP1, RAB1A, RAB3GAP2, RAB6A, RABEP1, RACK1, RALGAPA1, RAPH1, RASA2, RBBP4, RBM14-RBM4, RBM39, RBM6, RBMX, RBPMS, REXO2, RHOA, RHPN2, RICTOR, RNF216,
ROBO1, RPH3AL, RPLP0, RPLP1, RPLP2, RPN1, RPS11, RPS13, RPS16, RPS18, RPS19, RPS29, RPS5, RPS6KA3, RPS8, RPS9, RRBP1, RRM1, RSL24D1, RTN3, SAE1, SATB2, SCFD1, SCMH1, SDC1,
SEC11A, SEC23A, SEMA3C, SENP6, SEPTIN6, SEPTIN9, SERINC5, SERPINA2, SETD5, SF3B1, SH3D19, SHANK2, SHLD1, SHTN1, SIMC1, SIN3A, SKIL, SLC1A5, SLC22A3, SLC23A1, SLC25A21, SLC25A37, SLC38A2, SLC38A9, SLC3A2,
SLC41A2, SLC9A2, SMC4, SMIM44, SMURF1, SND1, SNRNP70, SPATS2, SPG11, SPG7, SPIDR, SPTLC2, SRBD1, SREBF2, SRFBP1, SRRM1, SSH2, SSR1, ST6GAL2, STAT3, STK39, SVIL, SYNCRIP, TACC1, TACC2,
TAF15, TAOK3, TBL1X, TCF20, TCF7L2, TFPI, THSD4, TJP1, TKT, TM4SF1, TMBIM6, TMCC1, TMEM245, TMEM65, TMSB10, TNKS, TNPO1, TNRC18, TOM1L1, TP53BP2, TPT1, TRAPPC9, TRIM33, TRIM37, TRIM44,
TRMT2B, TSG101, TSLIG1, TTC28, TUBD1, TUBGCP5, TUT4, TXN2, UACA, UBB, UBE2D2, UBE2G1, UBE2R2, UBE3A, UBR4, UBTF, UEVLD, UNK, USP47, USP48, USP53, VASP, VCP, VMP1, VOPP1,
VPS53, VPS54, WDR20, WDR33, WDR43, WDR44, WDR45B, WDR72, WIPF1, WIPF2, WTAP, WWP1, XIAP, YME1L1, YWHAB, YWHAE, YWHAQ, ZBTB7A, ZDHHC17, ZFR, ZNF207, ZNF644, ZNRF1, ZNRF3, ZSWIM6
